Organism: Homo sapiens
Source: Enrichr library LINCS L1000 Chem Pert Consensus Sigs
Set type: genes differentially expressed after treatment with a drug or compound
Resource: https://maayanlab.cloud/sigcom-lincs/#/Download

Up-regulated or higher (248):
ACOT9, ACTG2, ACTN1, ACTN4, ADAM19, ADORA2B, ALCAM, AMIGO2, AMOTL2, ANKRD27, ANPEP, ANXA3, AREG, ARHGDIA, ARHGDIB, ASAP2, AURKA, AXL, BDNF, BIK, BIRC2, BUB1, C2CD2, CAB39, CALML5,
CARD10, CAV1, CAV2, CAVIN1, CCL2, CCN1, CCN2, CCNA2, CCNB1, CCND1, CD151, CD44, CD55, CD59, CD9, CDA, CDC20, CDCA3, CDR2L, CENPE, CERK, CLDN3, CNN3, COL4A5, COTL1,
CSGALNACT1, CSRP1, CTSB, CTSZ, CXCL2, CXCL8, DCBLD2, DDX10, DENND5A, DEPDC1, DKK1, DLC1, DLK1, DUSP3, DUSP4, DUSP7, DVL1, DYNC1I2, EGFR, EHD1, ELK3, ELOVL1, EMP3, ENC1, EPHA2,
EREG, ETS1, EXT1, F2R, F2RL1, F3, FABP4, FERMT2, FHL2, FLNA, FLNB, FOSL1, FSCN1, FST, FSTL1, FSTL3, FXYD5, GAL, GAS2L1, GLIPR1, GLS, GNA11, GNB1, GNG12, GPR171,
GPRC5A, HACD1, HBEGF, HIGD1A, HOPX, IER3, IL4R, ILK, INPP1, INPP4B, IRAK1, ITGA3, ITGA5, ITGA6, ITGAV, JMJD6, JPT1, JUN, KCNN4, KIF14, KIF20A, KIF5B, KLF6, KPNA2, KRT14,
KRT17, KRT18, KRT23, KRT7, KRT81, LAMC2, LAPTM4B, LIMA1, LOXL2, LRRC59, MAP7D1, MAPKAPK2, MEX3D, MGLL, MICAL2, MICALL1, MT1E, MT1F, MT1G, MT1H, MT1HL1, MT2A, MXRA7, MYBL1, MYH9,
MYOF, NACC2, NAV2, NFKB1, NNMT, NT5E, OSBPL3, OXTR, PALLD, PDGFC, PDLIM7, PDP1, PEA15, PFKP, PHC2, PHLDA1, PHLDA2, PIP, PLAU, PLAUR, PLEK2, PLIN3, PLK1, PLK2, PMM2,
PODXL, PPP1R13L, PPP1R14B, PPP2CB, PRKAG2, PRKCA, PRMT1, PTGS2, PTPN12, PTTG1IP, PTX3, PYGB, RAB32, RBMS1, RELB, REXO2, RFTN1, RHOC, RHOF, RIN2, RIOX2, RND3, RRS1, S100A2, SACS,
SAMD4A, SDC4, SFRP1, SH3BP4, SLC25A32, SLC39A14, SLC39A6, SLC39A8, SLC43A3, SLC9D1, SMAD3, SMS, SMTN, SMURF2, SMYD2, SOCS2, SOX9, SPHK1, SPRY2, SRF, SYNJ2, TACSTD2, TAGLN2, TBC1D1, TGFB1I1,
TGFB2, THBS1, TIMM13, TLR4, TM4SF1, TMEM158, TMEM184B, TNFRSF12A, TNIP2, TOMM34, TPM1, TPM4, TRAF3, TSPAN4, UBE2S, VANGL1, VCL, VEGFC, VGLL4, WDR1, WSB2, YWHAH, ZYX

Down-regulated or lower (241):
ABCB6, ABHD4, ADM, AGT, AKR1B10, AKR1C1, AKR1C2, AKR1C3, ALDH1A1, ALDH2, ALDH3A1, ALDH6A1, ALDOC, ALOX5, AMACR, AQP1, AQP3, ASNS, ASPA, ASS1, ATG14, ATP1B1, ATP5MC2, BAMBI, BBOX1,
BEX4, BLNK, BTG1, C1R, C1S, CBX5, CCDC28A, CCNB1IP1, CCNE2, CCNG2, CD200, CDC45, CDK1, CEACAM5, CFB, CHAC1, CHEK2, COL3A1, COXFA4L2, CPE, CSTA, CTH, CTSH, CXCL10, CYB5A,
CYP1B1, DBI, DCN, DDIT3, DDIT4, DEPP1, DNAJB1, DNAJB9, DTL, EAPP, ECHDC2, ECM2, EGFL6, EIF3L, EIF4A2, ENPEP, EPHA3, EPHX1, EZH2, FANCI, FBXO3, FGG, FIS1, FOXJ3, FOXO4,
FRZB, FXYD2, FXYD3, GADD45B, GNPDA1, GPNMB, GPR137B, GPRASP1, GPX2, GSDMB, GSTA4, GUSB, HBP1, HELLS, HERPUD1, HILPDA, HLA-DQA1, HLA-F, HMGB2, HMOX1, HNRNPA1, HOXA10, HOXA5, HOXC10, HOXC6,
HSPA1A, HSPA6, HSPH1, ID2, IDH1, IFI44, IFI44L, IFI6, IFIT1, IFT27, IGFBP2, IGFBP5, INHBE, IRF9, ITM2A, KCNJ2, KCNS3, KDM5D, KRT13, KRT19, LACTB2, LETMD1, LUM, LY6E, LYZ,
MAFB, MAOA, MAOB, MCM6, MDFIC, MDK, MFAP4, MGP, MID1IP1, MOAP1, MORC4, MRPL40, MSH6, MTHFD2, MX1, MXI1, MYLIP, NDUFB5, NOP53, NR0B1, NRCAM, NUPR1, NUSAP1, OGA, OLFM1,
OLFML3, PCK2, PCLAF, PCMTD2, PCNA, PCSK5, PENK, PFDN5, PFKM, PGD, PHGDH, PHKA2, PIK3C2B, PIR, PLAAT4, PLTP, PLXDC1, PMM1, PNRC1, POLR2J2, PPP1R1A, PPP1R3C, PRAME, PSAP, PTP4A3,
RAD51AP1, RAD9A, RARRES2, RASGRP1, RNF128, RNMT, ROBO1, RPS4Y1, RRM2, S100A8, S100A9, SCD, SCPEP1, SELENBP1, SELENOP, SERPINF1, SERPINH1, SH3YL1, SKAP2, SKP2, SLC16A4, SLC25A1, SLC7A7, SMPDL3A, SPINK1,
SSPN, STAT1, SULT1A1, SUOX, SYNE2, SYT1, TAC1, TAF7, TBC1D15, TCN1, TM7SF2, TMED10, TMEM176A, TMEM176B, TMEM255A, TMEM260, TMEM97, TMSB15A, TMT1A, TNFRSF11B, TOMM70, TOP2A, TPD52L1, TRIM22, TRIM68,
TSC22D3, TSPAN6, TSPAN8, TXNIP, TXNL4B, UBE2A, UBR7, UCP2, UNC119B, UNG, UPF3B, WNT5A, YPEL5, ZBED8, ZSCAN18, ZWINT

Gene set: CYT-997
